# CRCGN017_MCF10A.TP53.M_24H:D01

Organism: Homo sapiens
Source: Harmonizome dataset Carcinogenome Chemical Perturbation Carcinogenicity Signatures
Set type: small molecule perturbation
Association: gene-small molecule perturbation associations by differential expression of gene following small molecule perturbation
Measurement: gene expression by L1000 assay

omeprazole 100.0 um perturbation at 24 h in MCF10A.TP53.M (Carcinogenome)

Increased expression (114):
- SPAG4 (sperm associated antigen 4)
- SSBP2 (single stranded DNA binding protein 2)
- ZNF586 (zinc finger protein 586)
- SNAP25 (synaptosome associated protein 25)
- MEF2C (myocyte enhancer factor 2C)
- TXNRD1 (thioredoxin reductase 1)
- TPD52L2 (TPD52 like 2)
- ZNF587 (zinc finger protein 587)
- CADM1 (cell adhesion molecule 1)
- SHC1 (SHC adaptor protein 1)
- HMOX1 (heme oxygenase 1)
- RPH3A (rabphilin 3A)
- ZNF134 (zinc finger protein 134)
- ZNF419 (zinc finger protein 419)
- ZNF304 (zinc finger protein 304)
- KDM5D (lysine demethylase 5D)
- ACAA1 (acetyl-CoA acyltransferase 1)
- BACE2 (beta-secretase 2)
- TSKU (tsukushi, small leucine rich proteoglycan)
- SH3GLB2 (SH3 domain containing GRB2 like, endophilin B2)
- PPIB (peptidylprolyl isomerase B)
- EIF1AY (eukaryotic translation initiation factor 1A Y-linked)
- CCNL2 (cyclin L2)
- MYOC (myocilin)
- GABRA1 (gamma-aminobutyric acid type A receptor subunit alpha1)
- CNRIP1 (cannabinoid receptor interacting protein 1)
- ZNF587B (zinc finger protein 587B)
- POLD4 (DNA polymerase delta 4, accessory subunit)
- PCK2 (phosphoenolpyruvate carboxykinase 2, mitochondrial)
- NME3 (NME/NM23 nucleoside diphosphate kinase 3)
- ZNF432 (zinc finger protein 432)
- NEFL (neurofilament light chain)
- STMN2 (stathmin 2)
- TAC1 (tachykinin precursor 1)
- IFI6 (interferon alpha inducible protein 6)
- NQO1 (NAD(P)H quinone dehydrogenase 1)
- DDX3Y (DEAD-box helicase 3 Y-linked)
- NFS1 (NFS1 cysteine desulfurase)
- SPANXA1 (sperm protein associated with the nucleus, X-linked, family member A1)
- DUSP5 (dual specificity phosphatase 5)
- GLRX (glutaredoxin)
- CALCOCO1 (calcium binding and coiled-coil domain 1)
- GALE (UDP-galactose-4-epimerase)
- H2BC12 (H2B clustered histone 12)
- SUPV3L1 (Suv3 like RNA helicase)
- HOOK2 (hook microtubule tethering protein 2)
- USP9Y (ubiquitin specific peptidase 9 Y-linked)
- CDK5 (cyclin dependent kinase 5)
- FBXW7 (F-box and WD repeat domain containing 7)
- ZNF124 (zinc finger protein 124)
- HBA1 (hemoglobin subunit alpha 1)
- GPATCH2 (G-patch domain containing 2)
- PSENEN (presenilin enhancer, gamma-secretase subunit)
- NEFM (neurofilament medium chain)
- GABRG2 (gamma-aminobutyric acid type A receptor subunit gamma2)
- NPTX1 (neuronal pentraxin 1)
- DEPTOR (DEP domain containing MTOR interacting protein)
- UGDH (UDP-glucose 6-dehydrogenase)
- AARS1 (alanyl-tRNA synthetase 1)
- SLC25A13 (solute carrier family 25 member 13)
- NUP133 (nucleoporin 133)
- EID1 (EP300 interacting inhibitor of differentiation 1)
- MLLT11 (MLLT11 transcription factor 7 cofactor)
- DNAJC17 (DnaJ heat shock protein family (Hsp40) member C17)
- TDO2 (tryptophan 2,3-dioxygenase)
- AK5 (adenylate kinase 5)
- SYT1 (synaptotagmin 1)
- PLSCR1 (phospholipid scramblase 1)
- ATP1A3 (ATPase Na+/K+ transporting subunit alpha 3)
- NECTIN4 (nectin cell adhesion molecule 4)
- SLC12A5 (solute carrier family 12 member 5)
- RCBTB2 (RCC1 and BTB domain containing protein 2)
- NRIP3 (nuclear receptor interacting protein 3)
- FKBP11 (FKBP prolyl isomerase 11)
- PRKCD (protein kinase C delta)
- CHKA (choline kinase alpha)
- SNRNP70 (small nuclear ribonucleoprotein U1 subunit 70)
- TBC1D12 (TBC1 domain family member 12)
- PRH1 (proline rich protein HaeIII subfamily 1)
- AKR1C3 (aldo-keto reductase family 1 member C3)
- SKIC2 (SKI2 subunit of superkiller complex)
- SLC17A7 (solute carrier family 17 member 7)
- RUNDC3B (RUN domain containing 3B)
- GNG7 (G protein subunit gamma 7)
- NDUFV1 (NADH:ubiquinone oxidoreductase core subunit V1)
- SLC12A8 (solute carrier family 12 member 8)
- RBFOX1 (RNA binding fox-1 homolog 1)
- ACIN1 (apoptotic chromatin condensation inducer 1)
- POU2AF1 (POU class 2 homeobox associating factor 1)
- BTBD2 (BTB domain containing 2)
- ACADVL (acyl-CoA dehydrogenase very long chain)
- ROGDI (rogdi atypical leucine zipper)
- NIT1 (nitrilase 1)
- NRGN (neurogranin)
- DNAJB14 (DnaJ heat shock protein family (Hsp40) member B14)
- ZNF148 (zinc finger protein 148)
- ASNS (asparagine synthetase (glutamine-hydrolyzing))
- UROS (uroporphyrinogen III synthase)
- TF (transferrin)
- RNPEP (arginyl aminopeptidase)
- RNF146 (ring finger protein 146)
- PNKP (polynucleotide kinase 3'-phosphatase)
- DYNC1LI2 (dynein cytoplasmic 1 light intermediate chain 2)
- ADAMTS3 (ADAM metallopeptidase with thrombospondin type 1 motif 3)
- GCLM (glutamate-cysteine ligase modifier subunit)
- ASPHD1 (aspartate beta-hydroxylase domain containing 1)
- U2AF2 (U2 small nuclear RNA auxiliary factor 2)
- TMEM183A (transmembrane protein 183A)
- ZNF451 (zinc finger protein 451)
- ZNF665 (zinc finger protein 665)
- ATP2B1 (ATPase plasma membrane Ca2+ transporting 1)
- H2BC21 (H2B clustered histone 21)
- ZNF350 (zinc finger protein 350)
- TNNT1 (troponin T1, slow skeletal type)

Decreased expression (85):
- TNIP1 (TNFAIP3 interacting protein 1)
- RPIA (ribose 5-phosphate isomerase A)
- YME1L1 (YME1 like 1 ATPase)
- SMC1A (structural maintenance of chromosomes 1A)
- IGFBP7 (insulin like growth factor binding protein 7)
- CD81 (CD81 molecule)
- WASHC4 (WASH complex subunit 4)
- DCK (deoxycytidine kinase)
- CD320 (CD320 molecule)
- UBA1 (ubiquitin like modifier activating enzyme 1)
- JAK1 (Janus kinase 1)
- ANXA3 (annexin A3)
- ADRB2 (adrenoceptor beta 2)
- ABI1 (abl interactor 1)
- FXYD6-FXYD2 (FXYD6-FXYD2 readthrough)
- SULT1E1 (sulfotransferase family 1E member 1)
- MSN (moesin)
- CDK4 (cyclin dependent kinase 4)
- ANXA6 (annexin A6)
- CDC23 (cell division cycle 23)
- PDZD8 (PDZ domain containing 8)
- LAS1L (LAS1 like ribosome biogenesis factor)
- MMP10 (matrix metallopeptidase 10)
- DYRK4 (dual specificity tyrosine phosphorylation regulated kinase 4)
- TSPAN8 (tetraspanin 8)
- SLC8B1 (solute carrier family 8 member B1)
- TCEAL4 (transcription elongation factor A like 4)
- OTUB2 (OTU deubiquitinase, ubiquitin aldehyde binding 2)
- LMO7 (LIM domain 7)
- CANT1 (calcium activated nucleotidase 1)
- CAVIN2 (caveolae associated protein 2)
- BNIP3L (BCL2 interacting protein 3 like)
- USP9X (ubiquitin specific peptidase 9 X-linked)
- POF1B (POF1B actin binding protein)
- SEPSECS (Sep (O-phosphoserine) tRNA:Sec (selenocysteine) tRNA synthase)
- ABCB7 (ATP binding cassette subfamily B member 7)
- PDSS1 (decaprenyl diphosphate synthase subunit 1)
- MATN2 (matrilin 2)
- DAAM1 (dishevelled associated activator of morphogenesis 1)
- PVR (PVR cell adhesion molecule)
- MTPAP (mitochondrial poly(A) polymerase)
- WAC (WW domain containing adaptor with coiled-coil)
- RANBP10 (RAN binding protein 10)
- MAT2B (methionine adenosyltransferase 2 non-catalytic beta subunit)
- ILK (integrin linked kinase)
- HSPA1A (heat shock protein family A (Hsp70) member 1A)
- ATP5F1C (ATP synthase F1 subunit gamma)
- DNAJC15 (DnaJ heat shock protein family (Hsp40) member C15)
- ADPRM (ADP-ribose/CDP-alcohol diphosphatase, manganese dependent)
- HOXA5 (homeobox A5)
- UBA52 (ubiquitin A-52 residue ribosomal protein fusion product 1)
- CEACAM5 (CEA cell adhesion molecule 5)
- FERMT1 (FERM domain containing kindlin 1)
- KDM6A (lysine demethylase 6A)
- IL36G (interleukin 36 gamma)
- PUDP (pseudouridine 5'-phosphatase)
- OPTN (optineurin)
- NR1I2 (nuclear receptor subfamily 1 group I member 2)
- CEACAM6 (CEA cell adhesion molecule 6)
- PTTG1IP (PTTG1 interacting protein)
- ZNF185 (zinc finger protein 185 with LIM domain)
- SPARCL1 (SPARC like 1)
- MAFB (MAF bZIP transcription factor B)
- DDX46 (DEAD-box helicase 46)
- EXT2 (exostosin glycosyltransferase 2)
- TCF21 (transcription factor 21)
- PLK1 (polo like kinase 1)
- ARHGDIB (Rho GDP dissociation inhibitor beta)
- NANOS2 (nanos C2HC-type zinc finger 2)
- XYLT2 (xylosyltransferase 2)
- MCM10 (minichromosome maintenance 10 replication initiation factor)
- LOC124905557 (eukaryotic translation initiation factor 1A, X-chromosomal)
- RBBP8 (RB binding protein 8, endonuclease)
- SERPINB1 (serpin family B member 1)
- RELB (RELB proto-oncogene, NF-kB subunit)
- CYP7A1 (cytochrome P450 family 7 subfamily A member 1)
- SMPDL3A (sphingomyelin phosphodiesterase acid like 3A)
- SLC7A6 (solute carrier family 7 member 6)
- IFI27 (interferon alpha inducible protein 27)
- POGLUT1 (protein O-glucosyltransferase 1)
- DYSF (dysferlin)
- PHB2 (prohibitin 2)
- MAGEL2 (MAGE family member L2)
- HOXA4 (homeobox A4)
- TRAF1 (TNF receptor associated factor 1)
